Gene set: BRD-K85606544_neratinib_HCC515_24_h_0.04_um
Species: Homo sapiens
Database: Harmonizome dataset LINCS L1000 CMAP Signatures of Differentially Expressed Genes for Small Molecules
Set type: small molecule perturbation
Association: gene-small molecule associations by differential expression of gene following small molecule perturbation
Measurement: gene expression by L1000 assay

Increased expression (87):
CD9, SNHG32, RNASE4, ABAT, PXDC1, CTSB, PDZK1IP1, H2AC6, CHAC1, HLA-DPA1, CRIP1, ASNS, SEL1L3, CHI3L1, H1-0, PGGHG, ALDH2, HLA-DQA1, MTSS1, MXRA7, TM7SF2, TYMP, MME, S100A14, SCPEP1,
GM2A, ALDH1A1, CYP4B1, CHI3L2, ENPP4, PCP4, CFD, CCDC69, VAT1, TSC22D3, DEFB1, IFI30, PLAAT3, NNMT, SORBS2, IGL, ZBTB18, IDS, SCD, IGKV1-5, CD40, CEBPD, MAGED1, EPHX1, PKIG,
PSAP, HMOX1, ADGRG1, CA12, GRN, LAMP2, PCK2, SPINT2, ADGRG6, PLAAT4, TPD52L1, 1060P11.3, SPON2, CDKN1C, IGHM, GREM1, CTSA, TAGLN, METRN, AARS1, RHOB, JCHAIN, DUSP1, RABAC1, MUC1,
CAPN1, PDCD4, CYP2B7P, SCNN1A, VAMP8, NXN, NUPR1, LITAF, KRT5, TCTA, FHL1, BCL6

Decreased expression (82):
- AK4 (adenylate kinase 4)
- ARL4C (ARF like GTPase 4C)
- ASF1B (anti-silencing function 1B histone chaperone)
- ASPM (assembly factor for spindle microtubules)
- ATAD2 (ATPase family AAA domain containing 2)
- AURKA (aurora kinase A)
- BIRC5 (baculoviral IAP repeat containing 5)
- BRCA1 (BRCA1 DNA repair associated)
- BUB1 (BUB1 mitotic checkpoint serine/threonine kinase)
- CCNA2 (cyclin A2)
- CCNB2 (cyclin B2)
- CCND1 (cyclin D1)
- CCNE2 (cyclin E2)
- CDC25A (cell division cycle 25A)
- CDC45 (cell division cycle 45)
- CDC6 (cell division cycle 6)
- CDCA4 (cell division cycle associated 4)
- CDK1 (cyclin dependent kinase 1)
- CENPN (centromere protein N)
- CENPU (centromere protein U)
- CLC (Charcot-Leyden crystal galectin)
- COL3A1 (collagen type III alpha 1 chain)
- DBF4 (DBF4-CDC7 kinase regulatory subunit)
- DDX39A (DExD-box helicase 39A)
- DHFR (dihydrofolate reductase)
- DTL (denticleless E3 ubiquitin protein ligase adapter)
- DUSP6 (dual specificity phosphatase 6)
- EIF4A1 (eukaryotic translation initiation factor 4A1)
- EIF5 (eukaryotic translation initiation factor 5)
- EIF5A (eukaryotic translation initiation factor 5A)
- EZH2 (enhancer of zeste 2 polycomb repressive complex 2 subunit)
- F3 (coagulation factor III, tissue factor)
- FANCG (FA complementation group G)
- FANCI (FA complementation group I)
- FEN1 (flap structure-specific endonuclease 1)
- GAL (galanin and GMAP prepropeptide)
- GINS1 (GINS complex subunit 1)
- GINS2 (GINS complex subunit 2)
- HELLS (helicase, lymphoid specific)
- HJURP (Holliday junction recognition protein)
- HNRNPAB (heterogeneous nuclear ribonucleoprotein A/B)
- IER3 (immediate early response 3)
- IER5 (immediate early response 5)
- IGF2BP3 (insulin like growth factor 2 mRNA binding protein 3)
- KCTD12 (potassium channel tetramerization domain containing 12)
- KIF14 (kinesin family member 14)
- LGR5 (leucine rich repeat containing G protein-coupled receptor 5)
- LIF (LIF interleukin 6 family cytokine)
- MAD2L1 (mitotic arrest deficient 2 like 1)
- MCM10 (minichromosome maintenance 10 replication initiation factor)
- MCM2 (minichromosome maintenance complex component 2)
- MCM3 (minichromosome maintenance complex component 3)
- MCM4 (minichromosome maintenance complex component 4)
- MCM5 (minichromosome maintenance complex component 5)
- MCM6 (minichromosome maintenance complex component 6)
- MCM7 (minichromosome maintenance complex component 7)
- MELK (maternal embryonic leucine zipper kinase)
- MLLT11 (MLLT11 transcription factor 7 cofactor)
- NCAPG (non-SMC condensin I complex subunit G)
- NCAPH (non-SMC condensin I complex subunit H)
- NFATC3 (nuclear factor of activated T cells 3)
- OLFM1 (olfactomedin 1)
- ORC6 (origin recognition complex subunit 6)
- PBK (PDZ binding kinase)
- PLAT (plasminogen activator, tissue type)
- POSTN (periostin)
- PRIM1 (DNA primase subunit 1)
- RAD51AP1 (RAD51 associated protein 1)
- RFC3 (replication factor C subunit 3)
- RRM2 (ribonucleotide reductase regulatory subunit M2)
- SHCBP1 (SHC binding and spindle associated 1)
- SKP2 (S-phase kinase associated protein 2)
- SPAG5 (sperm associated antigen 5)
- SPC25 (SPC25 component of NDC80 kinetochore complex)
- SPON1 (spondin 1)
- SUV39H1 (SUV39H1 histone lysine methyltransferase)
- TFRC (transferrin receptor)
- TIAM1 (TIAM Rac1 associated GEF 1)
- TRIP13 (thyroid hormone receptor interactor 13)
- VRK1 (VRK serine/threonine kinase 1)
- YKT6 (YKT6 vesicular SNARE protein)
- ZWINT (ZW10 interacting kinetochore protein)
